Indacaterol (maleate)_Panc 03.27
Homo sapiens, Harmonizome dataset Tahoe Therapeutics Tahoe 100M Perturbation Atlas

Indacaterol (maleate) perturbation in Panc 03.27 cell line (Tahoe Therapeutics)

Set type: drug perturbation
Association: gene-drug perturbation associations by differential expression of gene following drug perturbation
Measurement: gene expression by RNA-seq

Increased expression (100):
LMO7 KRT17 DSCAM PDLIM5 NRIP1 EPS8 OGA CD55 KYNU MYO6 ERRFI1 KLF5 DAPK1 SMOC1 B4GALT5 KDM3A GFPT1 STEAP4 KIF13B INTS6 NCOA3 KDM6A CEP95 VCL ITPRID2
TFG TRPC4AP ELF2 ZFAND3 GBE1 TC2N CD2AP SPAG9 HBP1 SENP5 TM9SF2 HDLBP FAM107B HSPA5 DSPP FAM13A HIF1A PPP6R3 CLINT1 AUH EIF2AK3 PTPRR DNAJC3 ELL2 SEC23A
ITGB1 TRA2A TMF1 COPA COG6 UBR5 RANBP9 CUL3 TFPI AFF4 DIS3 MARCHF6 FNDC3B DYRK1A BIRC6 EIF4A2 PELI2 SUCO RCOR1 ARRDC3 USP53 COPB1 ECT2 SEC31A BCAR3
TTC3 BZW1 MAPK8 PPP2R5E RIMKLB RABGEF1 PUM2 NTN4 SLC20A2 CANX AFF1 NECTIN2 PMM2 NSD3 PTPRJ ATOSA NEK7 ABHD17C ZMYM2 ESCO1 USP3 TTC17 TMEM39A RAPGEF6 IGFBP3

Decreased expression (100):
- GAPDH (glyceraldehyde-3-phosphate dehydrogenase)
- RPS6 (ribosomal protein S6)
- HMGA1 (high mobility group AT-hook 1)
- TMSB10 (thymosin beta 10)
- PABPC1 (poly(A) binding protein cytoplasmic 1)
- POTEF (POTE ankyrin domain family member F)
- KRT19 (keratin 19)
- RPL23 (ribosomal protein L23)
- RPLP1 (ribosomal protein lateral stalk subunit P1)
- MT2A (metallothionein 2A)
- RPS19 (ribosomal protein S19)
- HSP90AA1 (heat shock protein 90 alpha family class A member 1)
- RPL35A (ribosomal protein L35a)
- IFI27 (interferon alpha inducible protein 27)
- RPS8 (ribosomal protein S8)
- ACTG1 (actin gamma 1)
- LY6E (lymphocyte antigen 6 family member E)
- RPS3 (ribosomal protein S3)
- RPS13 (ribosomal protein S13)
- LOC102724023 (glutamine amidotransferase class 1 domain containing 3B)
- HLA-A (major histocompatibility complex, class I, A)
- RPL19 (ribosomal protein L19)
- MUC4 (mucin 4, cell surface associated)
- EIF1 (eukaryotic translation initiation factor 1)
- FOSL1 (FOS like 1, AP-1 transcription factor subunit)
- HSP90AB1 (heat shock protein 90 alpha family class B member 1)
- GPRC5A (G protein-coupled receptor class C group 5 member A)
- RPL28 (ribosomal protein L28)
- RACK1 (receptor for activated C kinase 1)
- LOC112694756 (uncharaterized LOC112694756)
- FTL (ferritin light chain)
- NDRG1 (N-myc downstream regulated 1)
- RPL12 (ribosomal protein L12)
- HLA-B (major histocompatibility complex, class I, B)
- RPL8 (ribosomal protein L8)
- LDHA (lactate dehydrogenase A)
- TXNIP (thioredoxin interacting protein)
- RPS14 (ribosomal protein S14)
- RPS23 (ribosomal protein S23)
- RPL34 (ribosomal protein L34)
- RPLP2 (ribosomal protein lateral stalk subunit P2)
- RPL11 (ribosomal protein L11)
- RPL37A (ribosomal protein L37a)
- RPS15 (ribosomal protein S15)
- RPL35 (ribosomal protein L35)
- TPT1 (tumor protein, translationally-controlled 1)
- PPDPF (pancreatic progenitor cell differentiation and proliferation factor)
- EGR1 (early growth response 1)
- RPS29 (ribosomal protein S29)
- RPL36 (ribosomal protein L36)
- LAMA4 (laminin subunit alpha 4)
- RPL31 (ribosomal protein L31)
- S100A6 (S100 calcium binding protein A6)
- PTMA (prothymosin alpha)
- TPI1 (triosephosphate isomerase 1)
- RPL37 (ribosomal protein L37)
- LAMB3 (laminin subunit beta 3)
- NUCKS1 (nuclear casein kinase and cyclin dependent kinase substrate 1)
- IFITM3 (interferon induced transmembrane protein 3)
- RPL32 (ribosomal protein L32)
- CLDN4 (claudin 4)
- RPS12 (ribosomal protein S12)
- KRT18 (keratin 18)
- KRT7 (keratin 7)
- RPS21 (ribosomal protein S21)
- B2M (beta-2-microglobulin)
- RPS25 (ribosomal protein S25)
- CD44 (CD44 molecule (IN blood group))
- PKM (pyruvate kinase M1/2)
- SVIL (supervillin)
- TAPBP (TAP binding protein)
- S100A9 (S100 calcium binding protein A9)
- RNF213 (ring finger protein 213)
- RPS27 (ribosomal protein S27)
- RPS5 (ribosomal protein S5)
- EZR (ezrin)
- TPM4 (tropomyosin 4)
- RPS4X (ribosomal protein S4 X-linked)
- EMP1 (epithelial membrane protein 1)
- PARP14 (poly(ADP-ribose) polymerase family member 14)
- RPLP0 (ribosomal protein lateral stalk subunit P0)
- IFITM1 (interferon induced transmembrane protein 1)
- RPL5 (ribosomal protein L5)
- PCBP2 (poly(rC) binding protein 2)
- MUC16 (mucin 16, cell surface associated)
- MX1 (MX dynamin like GTPase 1)
- TRIO (trio Rho guanine nucleotide exchange factor)
- DEK (DEK proto-oncogene)
- DCBLD2 (discoidin, CUB and LCCL domain containing 2)
- RPL30 (ribosomal protein L30)
- RPL9 (ribosomal protein L9)
- ENO1 (enolase 1)
- ANXA2 (annexin A2)
- CDCP1 (CUB domain containing protein 1)
- PRRC2C (proline rich coiled-coil 2C)
- BRD4 (bromodomain containing 4)
- S100A10 (S100 calcium binding protein A10)
- RUNX1 (RUNX family transcription factor 1)
- RPL36A (ribosomal protein L36a)
- RPL18 (ribosomal protein L18)
